Gene list: Vorinostat-Resistant Hct116 Vorinostat-Resistance Candidate GSE56788 2
Species: Homo sapiens
Database: Enrichr library RNAseq Automatic GEO Signatures Human
Study: GSE56788
Set type: genes differentially expressed between conditions of a GEO RNA-seq study

Up-regulated or higher (250):
AAGAB, ABHD12B, AEN, AHNAK, AKAP12, AKAP13, ALCAM, ALDH4A1, ALDOA, AP1S3, AREG, ARHGAP18, ARHGAP26, ARHGAP29, ARIH2, ARMC10, ARRDC3, ARRDC4, ATP11B, ATP2B1, ATP6V0D1, ATP6V1D, ATXN1L, BCL2L12, BLZF1,
BOLA2B, C1orf174, C2CD2L, CCDC47, CCNE1, CCNYL1, CD164, CD44, CDCP1, CDK7, CEP104, CEP55, CETN2, CHP1, CIB1, CLP1, COLGALT1, COMMD9, COQ10B, CPNE3, CSRNP1, CTDSP2, CTSA, CTSD, CXXC1,
CYB5R5, CYLD, DBI, DCTN3, DDIAS, DDX5, DHCR7, DPH1, DRAP1, DSTN, DUSP5, EEF1D, EFNB2, EIF3C, ELK1, ELL, EMP1, ENTPD7, EREG, ERG28, ERI1, ERRFI1, ESYT2, EXTL3, FAHD1,
FBXO3, FBXO33, FOXO1, FRMD8, GALE, GCDH, GDE1, GIPC1, GLB1L2, GLRX5, GNA12, GOLGA2P7, GPRC5A, HAS3, HEATR5B, HECTD3, HK2, HMGCR, HOXB8, HSD17B10, IFRD1, IFT57, INPP5K, IPMK, IPPK,
ITGA6, ITPKC, ITSN2, JAK1, KCTD20, KDM1B, KDM4C, KIDINS220, KIF1B, KIF1C, KIF3B, KLF4, LACTB, LAMP1, LAP3, LBR, LPCAT3, LRRFIP1, LRRK1, LSS, LZTFL1, MACO1, MAP2K3, MAP3K14, MAP3K3,
MAPKAPK2, MARS2, MBD1, MCOLN1, MEX3C, MEX3D, MFN1, MFSD1, MICA, MPC2, MPV17L2, MTMR12, MTURN, MTUS1, MVK, MVP, MYC, MYCBP, NARF, NEMP1, NEU1, NEU3, NHERF1, NOMO1, NPC1,
NRBP1, NSMF, NUDT16, OCLN, ODC1, PDK1, PDXDC1, PEBP1, PEX5, PFDN2, PGP, PHLDA2, PI4K2A, PICALM, PIM2, PIP4K2C, PITPNA, PITRM1, PPP1R14B, PRADC1, PRKX, PRR13, PURB, PXK, QSOX1,
RAB40B, RANBP6, RBMXL1, RDH10, RETREG2, RGS10, RHOC, RIC1, RNF11, RNF181, RNMT, RRAGC, RRP9, RTL8A, RTL8C, RUBCN, SEC24C, SECISBP2L, SELENOS, SERTAD3, SETD3, SF3B5, SFN, SIN3A, SKIC8,
SLC11A2, SLC25A22, SLC25A28, SLC25A38, SLC25A39, SLC25A44, SLC31A1, SLC38A2, SLC4A7, SLC50A1, SLC66A2, SMAD3, SPATA2, SPATA2L, SQLE, SRF, ST3GAL1, STAT3, STK40, STYX, SUN1, SYNGR2, SYNJ1, TIPARP, TMEM120B,
TMEM131L, TMEM205, TMEM51, TNFRSF1A, TPRG1L, TRAPPC2L, TRIM11, TRIM62, TRIO, TSEN34, TSPYL4, TXNRD1, UBE2B, USP15, VIPAS39, WDFY1, YBX3, ZDHHC7, ZDHHC9, ZHX1, ZNF468, ZNF654, ZNF778, ZNG1C, ZNRD2

Down-regulated or lower (250):
NCBP3, EGFL7, CTDSPL2, NEK9, CAMSAP2, N4BP2, ATP1A3, MEST, LGALS3BP, TMEM106C, SCARA3, MDFIC, CMBL, PSAT1, CEPT1, IL27RA, RASSF2, PTER, AHCYL1, BEX3, CD24, HNRNPK, CTDSPL, ASAP2, ERMP1,
MYO5C, MOB1A, SCD5, LAMB1, FUCA2, ICAM1, ARID1A, MELTF, ZNF532, DOCK1, TANK, PTPRS, KDELR3, TMEM106B, SLX1B, CGGBP1, MYRF, RAB15, PARP14, TECR, SLC6A6, MAPRE1, C12orf57, USP11, MALL,
UBE2J1, ATP9A, LMO7, FOXK1, RAB31, GPX8, CCDC25, USP22, WDR18, TACC1, TMEM98, NIPSNAP2, SGCB, ADAP1, ST6GAL1, CAB39, BLTP3A, SLC44A2, TSC22D1, ATXN10, NBN, KCTD14, PAFAH1B2, CENPV, IDH3B,
TOMM20, DNAJC9, RPRD2, UBASH3B, CFAP97, DTX3L, MOCOS, HLCS, HR, SUPT16H, CRYBG2, LPGAT1, PTPRJ, CTSC, DCBLD2, FANCD2, EFR3A, AP1M2, TMEM87A, AMMECR1, FSD1, FAM120A, NES, WWOX, CYP24A1,
TGM2, KLK6, CDC42BPA, SPR, RTKN2, WDR76, UNC13D, SPIN1, PDS5A, CPE, C5orf24, PON2, TNS4, TM4SF18, PRKACB, HADH, MCAM, NPEPL1, PIK3CB, CRK, RPTOR, WWC3, SIRPA, ZNF280D, SNX5,
DTX4, POGLUT3, NUCKS1, IMPACT, TSPAN3, XTBD1, TFR2, JDP2, DERL1, AKR1A1, RBM47, TNS3, CELSR2, TLE5, CSRP1, RAI14, DPYSL2, DIXDC1, SHROOM3, SLC7A2, KCNJ12, PRF1, NAA50, FAM169A, CSNK2A1,
CRYBG1, AXIN2, ZMYND11, SPTBN2, RNF213, SNX10, TRIM65, GAA, CELSR1, ERC1, NUSAP1, MAOB, ATP2B4, PTPN11, HSP90AA1, CBX6, RFXANK, ABLIM1, PKN3, GAMT, FBLN1, YAP1, ELMOD2, TMX3, PYGL,
ANO1, CNOT6, PARVA, ALDH5A1, SUSD2, RAC2, SAT1, CUEDC1, NPTXR, LRP11, LITAF, ACOT11, KLK7, CBX5, ATP5F1D, SEPTIN3, SAP130, ANXA2, TMEM245, HOMER3, DPYSL3, DDAH1, SEC22B, PDE4DIP, PPA2,
PRAME, GPD2, SERPINA1, PABPC4, MT2A, ASRGL1, HACL2, RAB3B, DNAJC3, TRIM44, BRPF3, PHF19, OAS3, ASH2L, FAM216A, TCF25, HKDC1, GRHL2, MCRIP1, ATRX, NPAS2, IDE, C6orf89, ZNF618, ALDH7A1,
FAF2, CTNNB1, PM20D2, TRIOBP, EMB, BLMH, TSPAN6, PGAP4, SLC2A3, GALNT12, ADH5, FOXRED2, POLR2A, FLOT2, GREB1, CRABP2, RNF144A, CLU, ARFIP2, NHLRC2, DMTN, TDG, NT5E, ZNF827, SMARCB1
